# PRKD2 knockdown 96h A375

Organism: Homo sapiens
Source: Enrichr library L1000 Kinase and GPCR Perturbations
Set type: genes differentially expressed after knockdown, knockout, mutation or overexpression of the named gene
Resource: https://clue.io/

Up-regulated or higher (300):
TRPM8 CDK5RAP3 NANS IL18BP NR5A1 SOD3 CDH20 OR2J2 DDR1-DT MYCN HMGN5 SLIT1 ART1 OR6A2 ELAC2 CDKN2A-AS1 PRND KANK1 TP73 FZD8 IBA57 NPC1 LBX1 NCF1C CMA1
TAF6L OSBPL7 INPP5K BMP7 TUBA1B TEX13A NTN3 NAA60 CKMT2 VAMP4 ATF4 TCF20 SREK1IP1 HERC1 CRHR2 ATP5PB MED27 POLR3F ANKRD1 KDM3A TRIM3 CAPN6 PIGL DAGLA RNF130
RGSL1 OCLM GPC5 ITGB1 RAB7A PAX8 KCNH2 HAPLN2 CSN1S1 SOCS3 WARS2 NOC3L BFSP2 ENTREP2 MAU2 APC EDA FER BAG5 FIRRM WDR44 GRM8 PCDHGB5 SAYSD1 MAGOH2P
KLRC4 OGA ST3GAL2 TREH CNOT4 LINC01565 UCK2 SYNPO2L TECPR2 DLX2 NAV3 CFAP46 SLC25A30 SSTR2 H3C12 GABRP CHST2 ECSIT KITLG CMKLR2 GARNL3 CTAGE1 WNT1 MTREX FOXG1
ASF1A MLL4 SNTB2 KRTAP4-7 CDC37L1 TSHB GRIN1 CA14 OPN1SW PBOV1 AFF2 ABL2 LLPH RORB TGFBRAP1 DIAPH3 TSBP1 H2AC15 TNNI3K CRHR1 SIL1 DCTN1 SLC4A5 SMPX C2CD2
KISS1 RNF17 GPX3 LOC100131298 PRDM11 HMGB1 KCNH1 VPS35 SLC1A4 ZNF835 PSMD11 PTPRD YAP1 OR2H1 DISC1 COQ6 TBX1 SGCA PAPPA2 GPX5 USP18 PIK3R4 CASK FGF18 MSRB2
ABCC9 DHX34 LAMA2 SOX3 TAF1 CRACDL FSTL4 IFNA4 SLC1A6 UCN RBM12B-AS1 PPP1R12B C22orf46P GDNF GOLGA1 ZNF154 TRBV10-2 SNRPD2 PRDM10 ADCYAP1R1 KLRA1P VAV3 IGSF9B ITGB3 EGFR
PDE4DIP GPR135 ID2 CCR4 DRD4 SPRYD7 KNL1 CSPP1 CLPS EIF3M POPDC2 KCNG1 PCDHA10 PRX TOM1 MTRF1L SAA3P OR7A17 LOC100507619 FAM76A DLG3 MYO5A RNASE1 ZNF75D IFNA16
LCOR ATOH1 IDUA TEFM PRDM9 RECQL5 CEBPA RRP9 CHRM3 HTR2A CLEC1A IFNW1 GUCY2F CLDN14 CD101 TRADD ASIP SCN11A AGTR2 ASAP2 HCRTR1 SP3P GFOD2 PCDHA2 ZNF287
APOBEC2 CDH7 CDK1 NECAB2 CHRNB4 SIN3B CASQ2 CCDC57 WHRN ABL1 PKDREJ RIBC2 TTF2 MED9 BTN2A1 CBFA2T2 H3-4 PXMP4 ATP1B4 ATPAF2 PDE12 NME8 LIMS3 SRGN MPDZ
SPATA6L TMEM231 LOC57399 FARS2 PPY2P PREX2 KCNQ2 TNP2 CRISP2 H3C6 TNPO1 ZNF611 HEYL GSTA4 SMARCA2 MAS1 XCR1 NYX NPFF ECEL1 LINC01587 IFT56 A4GNT DYM CSTF2
FICD SPIN2A ADAM18 ZFPL1 LSM1 AASS H2AP PRMT2IP DLG5 RFC1 DBF4B MYO3A CACNA1I SYT5 XPO4 LONRF3 RABEPK SLC12A3 SIGLEC7 PLA2G2F PRLR USP20 ACR PHF20L1 ATG101

Down-regulated or lower (300):
ABCC8, ACADL, ACADS, ACKR5, ACSM5, ACTA2, ADD2, ALDOAP2, ALOX12P2, ALOX5, ANG, ANTXR1, ANXA11, ANXA2P2, APP, ARF3, ASB13, ASCL3, ATAD5, ATF7IP2, ATG10, ATG9A, B3GNT4, BCL2, BSCL2,
BTBD18, CACFD1, CACNB1, CAND1, CANX, CAPN2, CASP6, CAT, CBX8, CCK, CCT4, CD1A, CD70, CDK10, CDK9, CDKN2AIP, CIITA, CNGB3, CNKSR1, CNTN1, COQ8A, COX16, CPAP, CPT1A, CRABP2,
CRYBG1, CSF3, CTDSP2, CYP2U1, CYP4A11, CYP4A22, CYTH1, DCTPP1, DDX6, DGCR11, DIABLO, DKKL1, DLGAP5, DLST, DNAH3, EEF2KMT, EIF2B1, ELF1, ENO2, ENSA, ERGIC3, ETHE1, FADS1, FASTK, FBXO42,
FGF23, FMO6P, GABPA, GABRR2, GBA3, GCHFR, GFER, GIGYF2, GINS2, GOT2, GPAA1, GPR137, GPR21, GPR45, GRB2, GRIN2C, GSN-AS1, H4C5, HDGF, HIVEP2, HMGB3P1, HMGCS2, HMGN2, HNRNPD, HOXC5,
HP1BP3, HRH2, HSD17B11, IHH, IL2, IL22, IL3, IMP3, INTS9, IRF3, ITGB4, JUND, KAT8, KDM8, KIR2DL3, KIR3DX1, KLHDC4, KMT2D, KRTAP5-9, KSR1, LANCL1, LOC283683, LPCAT4, LRRC23, LYRM9,
MAP3K6, MARCHF5, MAST4, MAX, MED6, METTL22, MGST3, MPL, MR1, MRPL44, MRPL46, MSH3, MTMR12, MTMR2, NBL1, NDOR1, NEFM, NENF, NHEJ1, NIP7, NOS3, NPTXR, NPY6RP, NRDC, OCEL1,
OGFOD1, OPTN, OR5I1, OR7A5, OR7E14P, OXT, P2RY1, PAGR1, PAK4, PCNA, PCSK7, PDK2, PDPR, PEX1, PEX10, PFN2, PGPEP1, PHF21A, PISD, PLEKHM2, PLIN2, PMPCB, PNMA2, POLG2, POLR2C,
PPCS, PPIA, PRDM2, PRKAR2A, PRORP, PRP4K, PSEN2, PSMB2, PSMC5, PXN, R3HCC1, RAB26, RABIF, RBL2, RBM15, RBM26, RBMS2, RBP4, RCHY1, REG1CP, RENBP, RFPL2, RGR, RHOD, RNF121,
RPL7A, RSRC2, RUSF1, SARDH, SARS2, SATB1, SC5D, SCAF8, SCNN1G, SDHA, SDHAP1, SEH1L, SERP1, SF3B1, SGK2, SH2D3C, SH2D4A, SIRPG, SKAP1, SLC12A4, SLC12A6, SLC16A8, SLC18A1, SLC1A5, SLC20A1,
SLC29A2, SLC35A2, SLC35E2B, SLC39A9, SLC6A15, SLC8B1, SLFN12, SMA4, SMAGP, SMG5, SNAP25, SNAPC5, SNRNP27, SOCS6, SRP54, SSX5, STX17, SUN1, SYNC, TAF6, TARS2, TAX1BP3, TBC1D15, TBC1D9B, TBX21,
TCP10L3, TEX261, TIMM17A, TKFC, TMC6, TMED7, TMEM140, TMEM164, TMEM185B, TMEM50A, TMEM53, TMEM59, TNFAIP1, TP53BP1, TPMT, TRAM1, TRAT1, TSFM, TSN, TSPAN4, TTC28, UBC, UBE2NL, UGGT1, ULK4,
UPK2, UQCRB, URGCP, USB1, USP34, VAC14, VEZF1, VPS13C, WDR13, YBX3, ZBTB1, ZDHHC3, ZKSCAN3, ZNF142, ZNF195, ZNF205-AS1, ZNF221, ZNF384, ZNF428, ZNF44, ZNF544, ZNF614, ZNF638, ZNF764, ZSCAN12
